Set: TGIF2
Organism: Homo sapiens
Source: Harmonizome dataset CM4AI KOLF21J CRISPRi Gene Perturbation Atlas
Set type: gene perturbation
Association: gene-gene perturbation associations by differential expression of gene A following perturbation of gene B
Measurement: gene expression by RNA-seq
TGFB-induced factor homeobox 2. The protein encoded by this gene is a DNA-binding homeobox protein and a transcriptional repressor, which appears to repress transcription by recruiting histone deacetylases to TGF beta-responsive genes. This gene is amplified and over-expressed in some ovarian cancers. Alternative splicing results in multiple transcript variants. A related pseudogene has been identified on chromosome 1. Read-through transcription also exists between this gene and the neighboring downstream C20orf24 (chromosome 20 open reading frame 24) gene. [provided by RefSeq, Dec 2010] (NCBI Entrez Gene Database, 60436)

Increased expression (234):
SIAH3, LOC105378220, CCDC92, AWAT1, FCRLB, TCF23, RGPD1, CYP26C1, POTEI, HLA-DOB, ANKRD2, PFN4, MBLAC1, ISL1, COMP, ANXA2R, CCDC194, GPR149, ARL5C, MS4A6E, MRC1, AMIGO1, OSGIN1, CELA3A, MGAM2,
EPPIN, DGAT2L6, NXPH4, PPBP, TBX22, P2RY2, CD274, MYO7B, WDR87, MS4A4E, SPAM1, SPINK4, GRXCR2, GNAT1, CRH, OC90, OR1D2, LOC124900192, BMP3, CLEC14A, CPLX4, C2orf78, CRYAA, CELA1, PAEP,
KCNE4, PCDHGB3, RASSF10, FETUB, FOLR3, MUSK, MYOM2, TRIM73, C9orf152, MS4A15, SH2D6, TMEM276-ZFTRAF1, YIPF7, TYROBP, CCER2, AMY1A, FMOD, ANO3, NEURL3, SRPK3, MYEOV, MIOX, GBP4, MT4, C1orf232,
CIMAP1B, SPAAR, CIBAR2, PLPP4, CRACDL, PLAAT2, TMEM271, FYB1, VSIR, C10orf53, TSPAN8, KLRF2, SLC9A3, EID1, BHLHA9, HAPLN2, CYP3A4, SLC22A25, FCER2, PCDHB12, ELAVL4, C1QL2, GLP2R, GATA4, OR7D2,
PRG4, BEST3, PLEK2, FGFBP1, STARD6, VCX3A, SAA4, SBSN, GRXCR1, EVPL, TREH, CSF2RB, CCDC177, CCL24, UTS2R, PTPN20, NGB, SLC17A8, HEMGN, SHOX, MC5R, PLGLB2, AKNAD1, SYNGR4, NUTM2A,
CLIC3, MRLN, ZCCHC12, NIPAL4, CAMK2A, TAS2R50, RANBP3L, UGT2B15, DUOX2, PCDHGA4, PCDHGA7, CSTA, BAHCC1, RBFOX1, TEKT2, TRMU, DHH, TMEM31, KIAA1755, C19orf18, GPR150, TMEM156, SLC34A1, PADI6, MSANTD1,
DKK1, ANGPTL6, TMEM215, ZNF648, GALNT5, NLRP3, ASCL3, ALDH8A1, CASQ1, NCR3, ANKRD1, CLPSL1, CFAP126, TRPM8, RBBP8NL, CLEC1A, KIAA1958, LSMEM1, PRSS50, TRPM2, NUTM2G, TOP1, NAA15, LMAN2L, ADPRHL1,
RNF2, SRSF1, PLEKHB2, CDYL, BEX5, BRAP, SNX5, CLCNKA, RHBDD1, ZNF841, FBXO17, ZNF714, DES, STAU1, ATP6V0D1, SYTL4, PPIL1, EBLN2, GABRB3, SLC29A3, AP1S3, RAB40B, ZNF736, HMCN1, RBM27,
PDF, MAGI2, ZNF813, PDLIM2, ETFDH, PHRF1, U2AF2, MGME1, GALNT12, SCNN1A, PLEKHF2, FAM32A, MGST1, MCMDC2, UBE3C, ZNF138, EIF4H, GDPD5, SYNJ1, RABGAP1, FBXW2, ROCK2, TARDBP, EIF4G2, ABHD3,
ADAMTS19, LZTS2, XRRA1, ANKUB1, LEF1, SGSH, GPRASP1, CNGB3, HLA-G

Decreased expression (114):
ZNF324B, SLC2A5, CHRNB4, LHX1, DRC3, TNC, CHGB, PTCH2, ASB12, LBP, HAS1, B3GNT8, AVP, DCAF4L1, TWIST1, CDC14A, SERPINE3, WNT3A, DNAAF19, MAP3K4-AS1, CFAP299, CAPN9, ALX4, LTB, AIFM1,
ULBP3, CBLN3, COXFA4L2, COL19A1, HLF, SCG2, RERGL, OAZ1, PCDH20, TEX11, S100A14, ADCY4, KLK5, TTC16, MZB1, MAPK11, FLRT3, OPRK1, QRICH2, SPRED1, GTF2H2, PSEN2, LPIN3, H3C6, LOC102723564,
TGFBR3, INA, CYP2C18, EXT1, ASS1, ATAD3B, TCF12, BET1, EVA1C, EMC8, NTMT2, ZRANB1, KLHL9, STYXL1, FA2H, EIF1B, UFL1, RFK, LRRC8D, LGALS7B, RSPO4, UTP4, TGIF2, STAG3, SORBS1,
DCUN1D1, DNAJC28, EIF3M, TBC1D22B, COL6A3, ADAM9, LIF, TMEM242, ATF1, NPIPB6, ZBTB26, INO80, IL34, IRF2BP1, TSLP, PLXNB2, P3H2, IFT56, ENOX2, RBM7, TMEM221, P2RY1, SCN4B, C11orf71, TRIM9,
EID2B, ZNF652, ARHGAP33, SH2D3A, PLCL1, RPS21-DT, TLE6, EFNA2, ZNF202, H2AC14, LIN37, ADGRB2, GSS, TYW5
